# Rabeprazole-1024 mg/kg in Water-Rat-Liver-5d

Organism: Rattus norvegicus
Source: Enrichr library DrugMatrix
Set type: genes differentially expressed in rat or human cells and tissues after a compound
Resource: https://ntp.niehs.nih.gov/drugmatrix/

Up-regulated or higher (251):
Clu, Ppp4r3a, Akr1c14, Psmb3, Ugdh, Serpina3n, Rpl29, Cyp51, Adi1, UGT1A6, Bcap31, Sorbs1, Polg2, Nlgn2, Cyp2e1, Pabir1, Cd63, Tmem205, Cyb5a, Gclc, Canx, Usp14, Apoe, Chka, Psma1,
Popdc2, Chpt1, Fgf2, Adh1c, Sod2, Pecr, Rab5if, Nop9, Gsta2, Abhd14b, Hmgcr, Lgals8, Slc27a2, Insig2, Psmc4, Ppcs, Pkdcc, Rapgef5, Gck, Nfe2l2, Sdcbp, Copa, Ece1, Herpud1, Prdx1,
Cyp3a23-3a1, Zwint, Cavin3, Irak1, Tmem150a, Acsl1, Snx3, Ibsp, Ndel1, Psmd3, Cycs, LOC120102456, Cdh1, Slc38a2, Arf4, Cyp3a18, Mfsd2a, Tmem134, Mif, Msmo1, Reep6, Hspb8, RGD1564906, Hand1, Cldn3,
Cnn3, LOC302085, Ephx1, Hp, Os9, Psme4, Bag3, Srsf11, Smpd1, Akap17a, Ak3, Psma5, Clta, Kdelr1, Cp, Echs1, Tacr1, Pigr, Scarb1, Ugt2b15, Acox1, Cmbl, Hprt1, Gdf15, Nedd4l,
Glyatl2, Enc1, Pnpla2, Atp6ap2, Atf3, Napa, Retsat, Rpl10, P4hb, Gstm1, Gsta3, Araf, Pold4, Kcna2, Cdv3l1, Litaf, Sert1, Gsr, Glul, Ephx2, Rpsa, Aox1, Creg1, Slpi, Myh9, Rack1,
Chst10, Emc3, Stbd1, Secisbp2l, Hadhb, Selenop, Fth1, Hmga2, Klf9, Son, Psmb7, Fmo5, Rbis, Rps6, Apoa2, Atp1b1, Adora3, Arl8b, Ctsl, LOC100125365, Cyp1a2, Cyp1a1, Ppp2r1b, Ptgr1, Aldh3a1,
Cyp8b1, Atp5f1c, Tst, Smad5, Tat, Cstb, Tpt1, Sar1b, Pbld1, Gstp1, Retreg1, Dstn, Srsf5, Cyp7a1, Tceal8, Akr7a3, Mgst1, Tmed2, Psmd5, Ehhadh, Nipsnap3a, Capn15, Spag9, Acaa1b, Cd14,
Rbm39, Enpp2, Ahcy, Nploc4, Tmem176a, Decr1, Ttn, Selenbp1, Perp, Hmox1, Zfp36, Sephs2, Orm1, Pon1, Rheb, Pnp, Psmc1, Psma4, Pgcka1, Psme1, Ccdc47, Nqo1, Acox2, Tpm4, Rexo2,
Atosa, Clpx, Eci3, Dnaja2, Acta2, Psmc2, Dsp, Pgam1, Cth, Hsd17b12, Gclm, Coa5, Psmd2, Vmp1, C17h6orf62-ps1, Azgp1, Hmgcs1, Sccpdh, Akr1d1, Eef2, Tfrc, Hibadh, Gstt3, Atp5mc2, Slc3a2,
Vps51, Pcbp1, Ninj1, Parp16, Akr1a1, Nudt4, Wbp2, Tob2, Cyp2c6, Rpl10a, Tmt1a, Serping1, Cebpa, C1qbp, Ifrd1, Dynll2, Tsku, Dhtkd1, Glod5, Mgat3, Ube2b, Rad23b, Banf1, Alas1, Pgrmc1

Down-regulated or lower (349):
Aadac, Aadat, Abcb11, Abcc6, Abhd2, Acadl, Acadm, Acads, Acadvl, Acly, Acy1, Adtrp, Agxt2, Aif1, Alad, Alas2, Alb, Alcam, Aldh3a2, Anapc11, Ang, Apcs, Apoa1, Apoa5, Apoc1,
Arhgef19, As3mt, Asgr1, Asic3, Aspg, Atp5f1a, Atp5mc3, Atp5mf, Atp6v1c1, Baat, Babam2, Bckdhb, Bkgd, Bsg, C13h1orf115, C18h18orf32, C1galt1c1, C1qa, C1qc, C3, C4bpb, C5h1orf210, C9, Ca3, Carhsp1,
Ccdc126, Ccl6, Cd302, Cdc42, Cdc50a, Cdo1, Ces1c, Ces1e, Ciao2a, Cideb, Cisd1, Cisd3, Clec4f, Clp1, Cnpy3, Comt, Cops9, Coq10a, Cox14, Cox7b, Cpb2, Cpn1, Cpq, Creld2, Crym,
Csrp1, Ctsf, Cxcl12, Cxxc5, Cyp2a2, Cyp2c11, Cyp2c22, Cyp4f6, Dcxr, Ddc, Dio1, Dnajc15, Dnase1l3, Dnpep, Dpys, Dram2, Dus1l, Dusp11, Echdc2, Eef1b2, Egfr, Eif4g2, Eif5, Enpp1, Erlin1,
Ethe1, F10, Fabp7, Fads1, Fads2, Fasn, Fbp1, Fbxo9, Fcgrt, Fcna, Fetub, Fgb, Fmo1, Ftcd, G0s2, G6pc1, Gadd45gip1, Gamt, Gars1, Gbe1, Gc, Gchfr, Gls2, Gne, Gnmt,
Gnpnat1, Grhpr, Grpel1, Gucy1b2, Haao, Hacl1, Hal, Hao2, Havcr1, Hnrnpk, Hnrnpm, Hrg, Hsd17b2, Hsd17b6, HSD3B, Hspa8, Htra1, Iah1, Id3, Immt, Inmt, Isca2, Itih3, Itih4, Jade1,
Khk, Kynu, Lage3, Lamp2, Laptm4b, Lcat, Ldha, Ldhal1, Lhpp, Lias, Lipc, Lman1, LOC120101643, LOC679725, LOC685548, Lrp1, Lsm10, Luc7l2, Lypla1, Macrod1, Mal2, Manf, Map2k5, Mat2b, Mbl1,
Mcee, Mgat4b, Mgmt, Mpc1, Mpnd, Mpst, Mrpl15, Mrpl18, Mrpl28, Mrpl42, Mrps16, Mrps23, Mrps24, Mrps25, Mrps33, Mrps5, Mrps7, Msrb1, Mtarc1, Mtarc2, Mtch2, Mxd4, Naxd, Ndufa5, Ndufb11,
Ndufb7, Ndufb8, Ndufs7, Ndufv2, Nedd8, Nipsnap1, Nit2, Nme3, Nnt, Nomo1, Npc2, Nrep, Nsmaf, Nt5e, Nubp1, Oaf, Osgin1, Pah, Papss2, Park7, Pccb, Pck1, Pdia3, Pdia5, Pemt,
Pet100, Pfdn5, Pfkfb1, Pgap6, Pgk1, Phb2, Pitpnb, Pklr, Plk2, Pmvk, Pnrc2, Pc, Polr2i, Ppa1, Ppp1r3c, Prdx4, Prelid1, Prkd3, Prodh1, Prodh2, Prph, Psmb10, Pttg1ip, Puf60, Pxmp4,
Pyroxd2, Qprt, Rarres2, Rbbp6, Rbp1, Rcbtb2, Rdh11, Rdh7, RGD1309362, RGD1565157, RGD1565889, Rida, Rnase4, Rnls, Rpl23, Rpl32, Rpl39, Rpl6, Rpp14, Rps10, Rps17, Rps19, Rps8, Rrp7a, S100a16,
Samm50, Scp2, Scrn2, Sdf2l1, Sdhb, Selenof, Serbp1, Serf2, Serp1, Serpina10, Serpina3c, Serpina3m, Serpind1, Slc10a1, Slc22a7, Slc25a25, Slc25a30, Slc34a2, Slc38a4, Slc66a2, Slc6a13, Slco2b1, Smim14, Snrnp25, Snw1,
Sod1, Sparc, Spcs3, Spp2, Srd5a1, Ssna1, St3gal6, Stac3, Stard10, Stat2, Stmn1, Stt3b, SULT1C1, Sult1e1, Sult2a1, Sumo3, Tarbp2, Tbca, Tcp1, Tgoln2, Timm13, Tmed7, Tmem147, Tmem256, Tmem50a,
Tprg1l, Tram1, Trir, Tspan12, Ttc13, Tubb4b, Txnip, Tyrobp, Ugp2, Upb1, Uqcc2, Uqcrh, Urah, Uxt, Vegfa, Vkorc1, Vps25, Vtn, Wfdc2, Yipf1, Ypel3, Yrdc, Zfand6, Zfp36l1
